# influenza A_mouse_lymph node, 6 days post-infection_GSE57453_microbe:334

Organism: Mus musculus
Source: Enrichr library Microbe Perturbations from GEO
Set type: genes differentially expressed after infection
Resource: http://www.ncbi.nlm.nih.gov/geo/

Up-regulated or higher (369):
Cenpe, H3c10, S100a6, Hat1, Gapdh, Hmgn2, Hdlbp, Eif1ax, Sp140l2, Atf6, Uhrf1, Lsm8, Fkbp2, Pgk1, Mrps18c, Mm2pr, Akr1a1, Psma7, Mns1, Mix23, Lmnb1, Lman1, Hsbp1, H2-DMb2, Trim56,
Spcs3, Ndufa12, Phb2, Jchain, H2-Eb1, Trip13, Sec11c, H2ac18, A530040E14Rik, Xbp1, H2-DMa, Tcf4, Mrto4, Atp5f1b, Ndufc2, Nop58, H2ac21, Ctsz, H2-Ob, Ifi30, Bcl11a, Psmd1, Igkv10-96, Igkv4-59, H2ac7,
Tmem50a, Birc3, Cops6, H2bc14, Zfp318, Ebf1, Rrm2, Vdac1, Ncapg, Snrpd1, Rnf7, Speer1m, Cox7b, Cd53, Igkv4-80, Psmc3, Stt3a, Tpx2, Atp5mj, Syvn1, Trp53inp1, Gm5177, Mif, Smdt1, Cks2,
Prr11, Btk, Ly6a, Selenos, Igkc, Gins4, Morf4l2, Eif2s2, Tigit, Ly6c1, Dnajb11, Bmp2k, V165-D-J-C mu, Oasl2, Rbm3, Calr, Ergic1, Fam177a, Anapc13, Sp140l1, H4c4, H2ac25, Alg8, Sec61g, Sec61b,
Bank1, Trim30a, H2ac15, Cd79a, Mki67, RAB1, Cd24a, Gzma, Igkv6-15, Stmn1, Igkv4-68, Plek, Sesn1, Cybb, Lmo2, Igha, Psmb4, Cdca3, Glrx, Mzb1, Snx5, Timm23, Slc7a5, Ranbp1, Zbp1,
Gm6981, Gvin2, H2ac19, Mybl1, Ighv1-72, Rps10, Cct2, Sar1a, Rrbp1, Cd72, Rnf187, Snrpd2, Rtp4, Emg1, H4c2, Gpr171, Ifit3, H3f3b, 1110059E24Rik, Psma1, Cxcr4, Ighv1-26, Supt4b, Pax5, Alyref,
H4c9, Hnrnpa1, Ccni, Copb2, Gm5523, Rasgrp3, H2bc13, Serinc3, Zcchc9, Ifitm3, Fcmr, Rpl4, Septin11, Tuba1b, Top1, Dynlt1a, Sypl1, Trim25, Lyn, H2az1, 6330407A03Rik, H2-Aa, Mef2c, H2bc9, Cox17,
Ube2c, Kif20b, Atp5if1, Pik3ap1, Uvrag, Aldoa, Ezh2, Ighm, Rpl13, Rfwd3, Ppih, Slpi, Smchd1, Eif3m, Vcp, Emc7, St6gal1, Pcna, Tmem50b, Igk-V1, Plk1, Unc93b1, Mtdh, Tex52, Psma3,
Samhd1, Pou2af1, Tcp1, H2-Q6, Mdh1, Ssr3, Ndufb7, Nap1l1, Slamf6, Ssrp1, Ly6e, Tubb4b, Nedd8, Igkv1-117, Ighv14-2, Zfas1, Cd19, Plp2, Gdi2, Myl4, Ost4, Gm6682, Csnk2b, Psmc5, Txn1,
Phf5a, Hsp90b1, Ddx39a, Ccnb1, Fcrla, Hspa5, LOC433053, Ufsp2, Anp32e, Plac8, Chmp4b, D17H6S56E-5, Sp140, Pdia6, Ppp1r2, Cltc, H2ac23, Rpl10, Vim, Psmc1, Dazap2, H1f2, Pclaf, Eif2s3x, Ifi27l2a,
Plk4, Ell2, Gars1, Slc43a3, Snx2, Ssr2, Gpr18, Ero1b, S100a4, Lgals1, Rnaseh2b, Cd81, Hmgb2, Mcm6, Ldha, Scd1, H2ac22, Idh3g, Ppa1, Ssr4, Ybx3, Top2a, Slc25a4, Cct5, Snord14e,
Plekho1, Sars1, Sdf2l1, Mmadhc, Psmd6, H1f0, Tent5c, Prdx1, Anxa2, Rpl41, Gm10069, Psmb9, Laptm4a, H1f5, S100a11, Fcrl1, H3c3, Rpl11, Dbi, H2bc7, Rpn1, Spcs1, Ddx1, Ccnb2, Wdr43,
Smc2, Dad1, Ssr1, Rplp0, Hmgn5, Cd74, Kpna2, H2bc23, Entpd1, Psmb7, Ly86, Psmb6, Itga4, Metap2, Cks1b, Tram2, Tnfrsf13c, Gm12070, Stk38l, Rps26, Cd79b, Myo1e, Mtpn, Clhc1, Ms4a1,
H4c1, Ywhae, Sumo3, Gzmb, Rexo2, H2-Ab1, H4c3, Tuba1c, Slc25a5, Serp1, Eaf2, Ctsh, Tap1, Cd22, Ccna2, H2-Oa, Slamf7, Stk17b, Ikzf3, Pml, Pdia4, Cd38, HIST1H2AP, Srsf3, Gm10481,
Ube2j1, Edem1, Tipin, Igkj1, Igkv6-23, Manf, Birc5, Nme2, Cfdp1, Tmed10, Speer3, Creld2, Blnk, H4c14, Eef1a1, Igkv1-135, Tacc3, Ndufb6, Ckap4

Down-regulated or lower (231):
Arl4c, Stk38, Tmod3, Vamp4, Cotl1, Trav9d-3, Egr2, Ss18, Cops9, Snx14, Mir703, Rela, Smarca2, Cd3g, Chic2, Znhit6, Jak1, Gabarap, Art2b, Spred2, H2-K1, Dnaja1, Nsmce2, Tcf7, Arhgdib,
Leprotl1, Atp6-ps, Klf2, Wipf1, Cd8b1, Max, Ms4a6b, Ccnd2, Rbm38, Acyp1, Nabp1, Snrnp70, Golt1b, Cd5, Grap2, Serinc4, Rhoa, Trav12-2, Ugcg, Tmsb4x, Lcp1, Slfn1, Rbm39, Cst3, Pqbp1,
Snord104, Dynll1, AI503316, Rps21, Klf7, Fyb1, Rpl5, Pdcd4, Trgv6, Il2rg, Prkcq, Snora24, Rps14, Ythdc1, AB124611, Atp6v1d, Macf1, Tnfaip3, HPVC-PS, Emp3, Prkacb, Rgs1, Atf7ip, Snord55, Btg2,
Cd2ap, Tmsb10, Med11, Phlda1, Fbxl14, Rbm5, Rap1b, Lsp1, Ahcyl2, Bcl11b, Phf3, Lbh, Snrpd3, Klf6, Arpc2, Arf3, Chordc1, Grcc10, Trp53, Cd63, Vpreb1a, Bcap31, Cd3d, Atp1b1, Srpk1,
Rps28, Anp32a, Lat, Lck, Fyn, Snapc5, AY036118, Hba-a1, Itk, Rn4.5s, Themis, Dnajc8, Rab8b, Chd4, Serbp1, Rn18s, Ctsw, Cdkn1b, Dapl1, Clk1, Ccdc25, Creb1, Tuba1a, Sh3kbp1, Srsf5,
Tmem223, Rnf169, Tmem230, Bnip3l, Dgka, Smc4, Lef1, Arhgap9, Erdr1x, Pak2, Cd8a, Mgst2, Nxf1, Ptp4a1, Rgs2, Cd27, Evl, Fam3c, Hbb-bt, Cd52, Anapc11, Hbb-b1, Morf4l1, Sesn3, Jun,
Frat2, Malat1, Tgoln2, Lcp2, Txlng, Skp1, Cdc42, Gas5, Rgs10, Sptbn1, G530012D18Rik, Chd3, Tesk1, Rpl39, Sumo1, Srsf10, Spop, Zfp36, Nabp2, Snord82, Rs5-8s1, Vps26b, Gtf2i, Hspa8, Arrb2,
Rps16-ps2, Ppp1r12a, Dnajb1, Stxbp3-ps, B2m, Map1lc3b, Hsph1, Rps15, Cflar, Kmt2d, Cd3e, Pfdn2, S1pr1, Myl6, Thy1, Il6st, Arhgef1, Ccr9, Lasp1, Hnrnpf, Shisa5, Zfp36l1, Xcl1, Kbtbd11, Acadm,
Ramac, Smurf2, Itm2b, BC005537, Fxyd5, Fam50a, Hsd11b1, Gm15455, Prrc2c, Bex3, mt-Co2, G930009F23Rik, Cox20, Scarna17, Akap8, Ccl5, Gimap4, Rasgrp1, Msn, Satb1, Cd2, Il4ra, Snord3b4, Lamtor2, Actb,
Hapstr1, 5730408K05Rik, Epsti1, Cd96, Ptprc, Pfn1

Study: GSE57453
